Organism: Homo sapiens
Source: Harmonizome dataset CM4AI KOLF21J CRISPRi Gene Perturbation Atlas
Set type: gene perturbation
Association: gene-gene perturbation associations by differential expression of gene A following perturbation of gene B
Measurement: gene expression by RNA-seq

Increased expression (276):
CFAP74, ALPK2, CNDP1, NTRK1, WDR93, SYNDIG1L, TG, IFI6, CRYGS, PCDH19, CHI3L2, CARD6, RNASE4, LRRD1, LTBP2, FAM163A, CHRM4, MMP3, KLRF1, CHD5, MATCAP2, CLEC18A, ZNF804A, DNAH2, PSPN,
SHISA3, GPR78, CFAP54, CLCF1, DUSP10, SSTR1, ZNF792, TM4SF1, DGAT2L6, NR1H4, EQTN, SLC6A4, SLC5A7, FAM167A, ALOX12, ARSI, PCDHB7, FOXA2, CXorf65, CSTL1, ARSH, GSTT2, ETV2, HEPACAM2, LGI3,
ETV7, MYO16, ABCC12, MPZ, LCN15, GADL1, KCNJ5, DSG3, TUBB1, NEU4, GAD1, GAD2, ARHGEF25, OIT3, PTGS2, NPIPA6, ROPN1B, ADGRG3, SPIC, TCERG1L, OTOR, KRT80, CEACAM7, PROX2, IFIT1B,
IGSF23, MT3, TMOD4, ADAMTSL4-AS2, MINDY4B, SEPTIN12, ATP5MGL, CCDC198, VEGFD, CPHXL2, ALPG, FYB1, H2BC1, SELE, XKR3, ARHGAP15, LRRC3C, ACTL10, LIPJ, HHEX, FPR2, SYCP2, NDRG1, FER1L6, GJA9,
CCDC116, CD93, PCDHB14, PRB2, TUBA3D, EXOC3L1, GJD2, INSRR, OVOL3, OR2AT4, TMEM236, OR51B5, CKM, OR8D4, LGALS7B, MYBPHL, DBX2, CLDN34, KLHL6, PIH1D2, OR9A2, ANKRD63, NOX1, CYP2A6, KLF1,
GOLGA6C, FAM177B, SLC13A1, ZNF703, TMIGD3, ANKRD62, ZMYND10, RORC, CIDEA, OR9Q1, MORC1, IL17REL, ITGBL1, IGFBP7, CBX8, ALDH3B1, LMOD3, TP63, PRSS38, PNLIP, CTSF, CTSE, RGS4, HMGB4, DEFB136,
CAPSL, KLHDC1, SYNGR4, SIGLEC15, P2RY13, PPP1R14C, CYP26B1, CHRNA6, LRRC15, ART1, HK3, SLC17A8, PDCD1LG2, DMRT3, FKBP1C, ACKR1, CD8B, ABRA, SDSL, F13A1, TRPM1, TGM4, PCDHGA12, TGM1, KRTAP13-4,
PADI4, RHOJ, CACNA2D4, GRM2, PASD1, POTEJ, MMP10, RNASE6, GCSAML, GRAP2, HSD11B1, AMDHD1, MS4A12, RNASE1, DDX4, DPYD, C13orf42, SLC19A1, BMPR1A, OR4D1, DCP2, HRH2, FN3K, GALNT17, HEATR6,
CEP43, CENPVL3, TSSK3, NOVA2, EXOSC9, HLA-B, PTCD1, SLC8A3, IMMP2L, MAD1L1, CTNNA2, PDHX, AQP11, PADI2, PACSIN3, NIBAN1, ADK, UNC93A, SAMD15, PHF21A, SPIN3, ZNF700, SNAI1, FER, GRB7,
IL7, PPT2, TMEM101, FUCA2, CDK5, AP3B2, DYNC1I1, TRIM17, PCSK1, CCNP, IRF4, GABRB2, SLC9B1, DSCAML1, FRAS1, AP5S1, ITLN2, SENP1, RRAS2, OSBPL9, ERCC6L, AGO4, FBXO22, PIK3R4, HEATR5A,
LRCH3, ANKRD13A, LSAMP, ZNF440, SOX5, TAB2, UBE2E2, TTC17, FXYD6, MARCHF1, C17orf75, PPP1R3E, CHD6, SIMC1, CPSF2, RBPMS, ZNF684, SLU7, PLXDC2, TMEM125, CCBE1, FBH1, NKAP, C19orf84, SLC49A4,
PNMA6A

Decreased expression (164):
CEP19, RERG, RHBDL1, VAMP5, TNFAIP6, IL18, OTUB1, KCNF1, TMSB15C, NT5E, PNMA8B, NFE2, MSRB1, SAXO4, PCDHGB7, TEKTIP1, ZNF823, CFAP141, TMEM86B, PLSCR2, SRRM5, MARCHF11, PRIMA1, C5orf47, MMP21,
IL21R, DNAI2, RIBC2, DPH1, GNMT, GDA, SYPL2, LMNTD2, C1orf53, ZEB2, VSTM4, NOXO1, MFNG, ANO3, C20orf203, LEMD1, RPL18, LSM5, MRPL51, RPL37A, SULT1C2, CLVS1, ENTPD6, B4GALNT3, FIS1,
POLR3G, RPL18A, SH3BP1, OSBP2, COPS7A, SHISAL2A, ONECUT2, TYMP, BROX, GAPDH, RPL7A, ANAPC15, SARS1, ZNF892, C16orf96, TMEM102, HIRIP3, FAM219A, NFU1, RPL23A, CLDN3, GNA11, BCL2L1, DUSP4, MTA1,
NEFL, CDC6, CAMLG, MESP2, ZKSCAN4, FSD2, C19orf73, GTF2IRD2, RRAGA, ZNF347, AP1G2, TAFAZZIN, APOBEC3B, KLK8, PCDHA4, ACKR4, MICALL2, AQP5, YWHAB, RBM14, FAU, RECK, TBCC, FAAP20, BMI1,
SLC45A1, PLXNA2, CSNK2B, TTYH3, RPL10A, HDAC7, HSPB8, ADGRF3, TOE1, MIF, FTH1, PLS1, RPLP2, SLC71A1, NAGPA, PTMA, TRIR, TMEFF2, MSH5, RPL35, ACAP3, CANT1, POLR2F, RPL30, CBX6,
GEMIN2, PIERCE2, SNX12, PLPPR2, DYNC1LI2, TSLIG1, ATG16L2, CMTM6, BTBD6, ZNRF1, SPON1, PLAA, GID8, MARCKSL1, CACNB1, ZP3, ABHD2, RPS2, GNPDA1, BSG, FTO, SSC4D, FGF14, SATB1, CCL28,
ZNF488, FAM47E, CAPZA1, ITGA7, TAF6, EIF2B1, FCHSD2, MYBL1, MPV17L2, GON4L, RPS10, NAGK, ARHGAP6, VPS33B

Set: HAND1
heart and neural crest derivatives expressed 1. The protein encoded by this gene belongs to the basic helix-loop-helix family of transcription factors. This gene product is one of two closely related family members, the HAND proteins, which are asymmetrically expressed in the developing ventricular chambers and play an essential role in cardiac morphogenesis. Working in a complementary fashion, they function in the formation of the right ventricle and aortic arch arteries, implicating them as mediators of congenital heart disease. In addition, it has been suggested that this transcription factor may be required for early trophoblast differentiation. [provided by RefSeq, Jul 2008] (NCBI Entrez Gene Database, 9421)
